CPC006 RMUGS 6H-bx-795-10.0
Homo sapiens, Enrichr library LINCS L1000 Chem Pert

Set type: genes differentially expressed after treatment with a drug or compound
Resource: https://clue.io/

Up-regulated or higher (45):
- SIGLEC8 (sialic acid binding Ig like lectin 8)
- DTL (denticleless E3 ubiquitin protein ligase adapter)
- ARID5B (AT-rich interaction domain 5B)
- SPICE1 (spindle and centriole associated protein 1)
- HDAC6 (histone deacetylase 6)
- CA4 (carbonic anhydrase 4)
- SYK (spleen associated tyrosine kinase)
- LAGE3 (L antigen family member 3)
- AIMP2 (aminoacyl tRNA synthetase complex interacting multifunctional protein 2)
- AURKA (aurora kinase A)
- EHD2 (EH domain containing 2)
- EPB41L3 (erythrocyte membrane protein band 4.1 like 3)
- APOC4 (apolipoprotein C4)
- PDS5A (PDS5 cohesin associated factor A)
- KCND3 (potassium voltage-gated channel subfamily D member 3)
- EPS15 (epidermal growth factor receptor pathway substrate 15)
- PTMA (prothymosin alpha)
- CGREF1 (cell growth regulator with EF-hand domain 1)
- ATF4 (activating transcription factor 4)
- BCL6 (BCL6 transcription repressor)
- KCTD5 (potassium channel tetramerization domain containing 5)
- GTF2H2B (general transcription factor IIH subunit 2B (pseudogene))
- IGHA1 (immunoglobulin heavy constant alpha 1)
- DDX49 (DEAD-box helicase 49)
- BCKDK (branched chain keto acid dehydrogenase kinase)
- CACNG5 (calcium voltage-gated channel auxiliary subunit gamma 5)
- ASS1 (argininosuccinate synthase 1)
- LHCGR (luteinizing hormone/choriogonadotropin receptor)
- XBP1 (X-box binding protein 1)
- BCL10 (BCL10 immune signaling adaptor)
- C2orf72 (chromosome 2 open reading frame 72)
- C2orf68 (chromosome 2 open reading frame 68)
- DEXI (Dexi homolog)
- CDK5R1 (cyclin dependent kinase 5 regulatory subunit 1)
- EFR3B (EFR3 homolog B)
- MVB12B (multivesicular body subunit 12B)
- NR0B1 (nuclear receptor subfamily 0 group B member 1)
- ADH5 (alcohol dehydrogenase 5 (class III), chi polypeptide)
- PTPN6 (protein tyrosine phosphatase non-receptor type 6)
- ASGR2 (asialoglycoprotein receptor 2)
- DSG2 (desmoglein 2)
- NR0B2 (nuclear receptor subfamily 0 group B member 2)
- CDC20 (cell division cycle 20)
- G6PC2 (glucose-6-phosphatase catalytic subunit 2)
- CACNG4 (calcium voltage-gated channel auxiliary subunit gamma 4)

Down-regulated or lower (65):
CX3CR1, OTOF, VAMP3, TM2D3, PPP2R3C, EDA2R, MBD2, CLASP2, SLC3A2, ALOX5AP, ZNF10, MSX1, LBP, TEAD3, AP3S2, NPR2, MELK, NQO2, BAG3, KIAA0509, MACF1, COX7A2, SEC63, LOX, ASIC2,
IFT74, KAZN, RFC5, PNLIPRP2, SPINK2, KRT18, RPL18, MYO1F, DCAF7, ADCY9, CTTN, TRIB1, IFT122, COL4A3, AKAP13, SIKE1, EFCAB11, PPP1R14B, NPAS2, CALCRL, NRG1, HLA-DRA, PLXNA1, RAB11FIP2, ZSCAN12,
IL1R1, RFPL2, DAXX, EPAS1, DLG1, COX7B, ATXN1, SSTR3, CTRB2, ARFGAP1, RNASEH2A, EFHD1, ITGA6, TAF6, SOX11
